# SLCO2B1

Organism: Homo sapiens
Source: Harmonizome dataset LINCS L1000 CMAP CRISPR Knockout Consensus Signatures
Set type: gene perturbation
Association: gene-gene associations by differential expression of gene A following perturbation of gene B
Measurement: gene expression by L1000 assay

solute carrier organic anion transporter family, member 2B1. This locus encodes a member of the organic anion-transporting polypeptide family of membrane proteins. The protein encoded by this locus may function in regulation of placental uptake of sulfated steroids. Alternatively spliced transcript variants have been described. [provided by RefSeq, Nov 2010] (NCBI Entrez Gene Database, 11309)

Increased expression (249):
CASP10, RB1, LPAR6, THBS1, ICAM2, IFITM1, DEFB1, DEPP1, C1QB, SRGN, RCBTB2, XPO7, BST2, LCN2, TNFSF10, LST1, ISG15, NME4, LGALS3BP, MAL, PLAAT4, ADI1, PXDN, AMH, ADGRG6,
CHST15, DCXR, SAMSN1, MYH10, MZT2A, CLU, C1QA, HLA-DQA1, CISH, PCNA, LSM5, NNMT, C3, RPS17, DPYD, CFH, LY96, GAS6, FCGR2B, PRG2, LGALS13, UROD, TXNDC9, JAG2, ABHD4,
C1orf54, GIMAP4, OGFOD3, ARHGDIB, EVI2A, ESR1, GBP1, APOC1, ST6GAL1, RPS5, ATP8B1, DIPK1A, GALNT6, ALOX5, STAB1, TSPO, FXYD5, CD300A, SELENBP1, CFB, APOL2, DDB2, TUBA4A, FPR1, FCGBP,
AGTR1, CP, IFI44, GPX3, ACAT2, IFITM2, JCHAIN, CD48, RPS27L, SELENOW, ARHGEF10, KCTD12, IFI30, NAT1, ADORA3, TFR2, AGRN, P4HB, SHMT1, CTSS, MT1HL1, PAFAH1B3, CYTIP, CEMIP, VKORC1,
CD86, MFNG, UQCRQ, EFNA1, DHCR24, FXYD2, DYNLT1, IGFBP2, SELPLG, SNRNP25, E2F2, LSM1, CASP1, HCLS1, UBB, TCN1, SERPINB6, PRDX4, GPX1, CD3D, GCLM, HBB, VSIG4, LAGE3, HOXB2,
HBD, CCR2, IL15, NQO2, RBX1, RHOB, MAST4, MT1G, CDS2, GPX2, ARHGEF28, PYCARD, TNFRSF25, BLVRB, PSME1, GUK1, SDC1, COXFA4, SIVA1, NDUFB1, LIG1, LAPTM4B, MZB1, C4BPA, CXCL11,
NUP93, PCLAF, MCAM, PIP5K1B, MSRB1, NME3, DAPK1, IGFBP1, FCGR2A, ELK3, TNS1, ITGA4, RBM3, CCDC85B, ARG2, TADA2A, ECHS1, TNIP1, ZNF217, CFHR4, PXMP2, MT1H, CXCL9, SLC47A1, CYBA,
CD93, ELF3, CIB1, MT1E, CD46, KLF1, EIF3K, CD53, CTDSP1, IL32, TMEM14B, LGALS1, COL11A1, TAL1, CYBB, DTYMK, CXCL10, POLR2F, BGN, ADAP2, ISYNA1, PDZK1IP1, GPX4, RCAN1, SMAD7,
SAR1B, SLC38A10, MS4A4A, ETV5, TSPAN12, TRIM28, GCAT, RABAC1, CCR5, AIF1, JPT1, SCO2, TRIM22, SLA, ABCG2, NRIP3, NARF, MICB, MECOM, SF3B5, ZNF160, UQCR11, PKP4, BMX, IFIT3,
GIMAP6, SLC6A3, ASGR2, CLTA, IL2RG, TBCD, TMEM160, CSF2RB, GPR65, STUB1, ELOB, CD2, BAD, FECH, EMP3, SULT1A1, VNN1, PIH1D1, BPGM, GRP, PQBP1, TNFSF13, SULF1, GRWD1

Decreased expression (247):
MAP7, KRT19, SLC38A1, RAD23B, TLCD3A, TTN, ACTA1, GNAS, MYBPC1, GPM6B, NEBL, HIRA, YBX3, GPNMB, SPRY2, WSB2, RHOBTB3, AUTS2, DLK1, SELENOP, ANK2, KLF9, NFKBIE, PMP22, GALNT12,
CRABP1, ALDH5A1, TPSAB1, TBC1D31, EGR1, KLHL41, GPC3, KLF4, ITPR1, PTN, SOBP, TACSTD2, MYL2, MAPK6, CADM1, TNNC2, H2BC12, NBPF10, NEAT1, TLE4, REL, TCF4, ZNF589, ESRP1, SPATS2L,
RFC5, DSC2, IRS2, TNNC1, SPRR3, MAF, STK26, PRR7, EGFL6, EREG, DUSP2, KLHL24, ATP6V1C1, PTGER4, CKM, TENT5A, TPD52, MB, MYOT, TSC22D1, CD83, SLC16A6, COL6A1, EFNB2, TPBG,
NPTN, TAF15, PDE4DIP, FABP7, POSTN, COQ8A, MLF1, ITPKB, DST, HPGD, ARHGAP44, NTRK2, MTCL1, MEN1, PDZRN3, NAA15, MYL1, EGR2, CDC20, DSP, RSRC2, STC2, FGF13, PEG3, ANKRD10,
PDIA3, TOX, FMO1, KLF5, HSPH1, MARCHF6, RNF146, ZNF165, SMPX, SPRR1B, OGN, P2RY14, DDX10, PTER, PDP1, PRKCB, RUBCNL, GSN, CST6, SPIB, RC3H2, BIK, DRC9, PDK3, EMP1,
CEP350, IGF2BP3, GATM, DNAJC3, LYST, FABP4, GAL, MYH2, G6PD, CXCL3, PFN2, EPB41L4B, PDAP1, PKP1, IL1RN, KRT6A, CACNA1A, PPM1H, ATF3, LEF1, TMEM268, FMOD, SCG5, CHI3L1, SRD5A1,
KCNN2, ATP8A1, CSRP3, SCARB2, WSB1, USP13, DLG1, PFKP, AMMECR1, HOPX, COL6A3, TP63, SERPINB5, TNNI2, LTF, LY6D, SCAMP1, ETS1, SCGB1D2, YWHAZ, TPM3, WIF1, CPA3, COBL, NCOA1,
KRT6B, RRAGD, LPXN, CDC42SE1, XYLT1, TNFAIP6, CPE, TMPRSS11E, GSK3B, KRR1, ZNF281, IL17RB, NGLY1, C1orf56, LRRC1, CD36, CYB5R2, SMAD5, TCTA, GNA13, PPP1R13B, RSRC1, PSMD6, FEM1C, SPINK5,
TPD52L1, CEBPG, U2AF1, PKIA, COL6A2, SLC1A3, GALNT7, CHGB, ACTN2, CDS1, C21orf91, TBX3, DBF4, CDH1, GOLIM4, SDCBP, PAX5, PPIC, G0S2, CAPN6, HNRNPA0, RIPK2, PIK3R1, PERP, FOXC1,
UPF2, ALDH1A3, NPM1, GPR87, GLUL, SH3BGR, EGR3, SLN, KYNU, H2AC8, CDH3, CHRDL1, SFTPC, SPRR2B, OPHN1, KRT16, SINHCAF, PCP4, SERPINI1, TMEM158, MAP1LC3B, WASL

Link: https://ncbi.nlm.nih.gov/gene/11309
